Organism: Rattus norvegicus
Source: Enrichr library DrugMatrix
Set type: genes differentially expressed in rat or human cells and tissues after a compound
Resource: https://ntp.niehs.nih.gov/drugmatrix/

Up-regulated or higher (295):
Hacl1, Tnfrsf9, Tmem218, Wtap, Gsr, Ssr2, C1qbp, Rps20, Akr1a1, Rpl32, Arf4, Serp1, Decr1, Vdac2, Stap2, Mrpl11, Ndufa5, Mrps31, Hspe1, Bcap31, Ndufb8, Proc, Hmgn1, Immt, Larp4b,
Atp5mc3, Bri3, Mrpl41, Jade1, Mrps7, Fh, Naxd, Rnaset2, Dnajc15, Nipsnap1, Serpina3c, Atp5po, Hbs1l, Gbe1, Snw1, Slc2a2, Mtch2, Igfbp2, Pemt, Rpl39, Puf60, C9, Trappc13, Rps11, Rps6,
Urod, Cxcl1, Dnpep, Snrnp27, Rbis, Pbld1, Alad, Vrk3, Tmed9, Mpc1, Tcea3, Osgin1, Pdcd6ip, Churc1, Cycs, Gys2, Mat2b, Herpud1, RGD1564906, Kdelr1, Erp29, Mrpl16, Mrps16, Ndufs7, Kgd4,
Hadhb, Msmo1, Bet1, Osbpl9, RGD1565157, Stard7, Aldh3a2, Dlat, Pitpnb, Micos10, Dnajb9, Fads2, Hao2, Rnase4, Gadd45a, Urah, Ubl4a, Acat1, Sec11a, Cops4, Hsd17b2, Fasn, Rcl1, Cks1b, Rpl6,
Fcf1, Afg3l2, Fads1, Aifm1, Sdf2l1, Lurap1l, Mdh2, Itih4, Hadh, RGD1561181, Asns, Xylb, Rdh11, Fabp1, Thnsl2, Slc22a18, Ccs, UGT1A6, Ptgr1, Nme3, Nsdhl, Tpt1, Tmem147, Pfkfb1, Rps19,
Aox1, Mrpl28, Hprt1, Slc10a1, Lias, RGD1565889, Psat1, Hrg, Eif4ebp1, Pyroxd2, Gamt, Rps3a, Tmem256, Pnp, Acly, Apoa1, Gfm1, Smim14, Cisd1, Rnf181, Cela1, Psma5, Stt3b, Gtf2h5, Echdc1,
Atp5mc1, Txn1, Vps29, Nsun2, Mrpl15, Nupr1, Apoc1, Me1, Mrps33, Glyatl2, Tmem126a, Tmed10, Cyp2e1, Gmppa, Ugdh, Ca3, Rnf7, Mcee, Hnrnpk, Rps10, Sdhb, Ssna1, Zfand6, Ndufb11, Yipf5,
Auh, Ahcy, Rbp1, Pon1, Mrpl17, Khk, Atp5pb, Ufsp2, C4bpb, Esd, Fabp7, Bud31, A2m, Yars1, Timm13, Ndufa10l1, Rnls, Tcp1, C18h18orf32, Yipf1, Mbl1, Lman1, Sod1, C13h1orf115, Polr2i,
Tmem14c, Cyp2c6, Ndufb5, Rpl23, Manba, F5, Mrps14, Lars1, SULT1C1, Araf, Rps17, Chmp5, Dnajc3, Emc3, Rpl21, Minpp1, Ddc, Sc5d, Timm21, Babam2, Stat3, Mrfap1, Mtarc1, Phpt1, Spcs3,
Itpa, Tmem50a, Psme1, Akap1, Slco2b1, Gars1, Serpina10, Polr2g, Gne, Snx5, Alb, Cyb5a, Pah, Cyp2c11, Haao, Cpt1a, Acaa2, Lrpprc, Copa, Enpp2, Cyp3a18, Cars1, Eif3h, Abcb11, Hdip1,
Manf, Phb2, Mat1a, Ptcd3, Ube2b, Gadd45gip1, Bkgd, Rheb, Tomm22, Rps15, Iqsec2, Sec11c, Cox14, Sert1, Rnf128, Psmb7, Samm50, Dusp11, Upb1, Pfdn1, Psmb3, Nme2, Gsta2, Pcca, Mrpl30,
Eif2s2, Ndufa3, Sec23b, Acadl, Cpn1, Fkbp11, Tubb4b, Chac1, Fmc1, Nipsnap3a, Rmnd5a, HSD3B, Slc37a4, Erlin1, LOC679725, Tbca, Mtarc2, Cops9, Sephs2, Pabir1

Down-regulated or lower (305):
Phlda3, Cdo1, Cldn3, Rarres2, G0s2, Tsku, Asgr1, Nt5e, Selenoh, Dstn, Fetub, Macrod1, Swi5, Tat, Akr1d1, Znrf1, Kynu, Ppp1r3c, Zfp36l1, Itih3, LOC685548, Isca2, Rida, Prodh1, Ang,
Cdh17, Insig2, Clec4f, Abhd2, Wbp1l, Tmem176a, Ugt2b15, Gstm1, Gsta3, Secisbp2l, C4bpa, Asic3, C3, Lypla2, Cbs, Dpyd, F10, Id2, Polg2, Abcc2, Npc2, Srd5a1, Col18a1, Sigmar1, Pxmp2, Clpx,
Fbxw5, Dio1, Perp, Nr1h3, Tspan31, Prph, Stard10, Selenow, Slc27a2, Hmgcs1, Gls2, Smpd1, Acp2, Tsc22d1, Sparc, Hmga2, Dus1l, Txndc12, Uso1, Hspb3, Vtn, C10h5orf15, Mgat1, Chpt1, Nr1h4,
Sult2a1, Papss2, Serpina3m, Apoa2, Gk, Ces1c, Tgoln2, Rpl10, Cpb2, Slc22a1, Ldha, Ftcd, Bckdhb, Orm1, G6pc1, Prkar1a, Pgrmc1, Gnmt, Sar1b, Hnrnpm, Fcna, Rpl35a, Amfr, Fgb, Rnf8,
Bsg, Prdx4, Cyp1a2, Tram1, Stmp1, Vps51, Otc, Katnbl1, Selenof, Rpl29, Hsd17b10, Oaf, Cyp4f6, Sdf4, Azgp1, Ethe1, Inhbe, Faap24, Hspb8, Ilk, Ldhal1, Atp5f1a, C17h6orf62-ps1, Slc25a25, Atp6v1c1,
Fbxo9, Hp, Crot, Tln2, Hal, P4hb, Plg, Gjb1, Pttg1ip, Uqcrh, Plaat3, Ndfip1, Apoa5, Ghdc, Serpina3n, Nqo1, Shmt2, Tnf, Litaf, Notch2, Cdh1, Nudt4, RT1-Da, Sult1a1, Insyn1,
Timm8a1, Lypla1, Dmgdh, Cyp2c22, Serping1, C1qa, Gstt3, Ubqln1, Abhd14b, Maob, Cd8b, Psmb4, Baat, Slc25a10, Gckr, Pmvk, Ppa1, Fah, Acaa1b, Slpi, Aif1, Grhpr, Cfi, Ctsh, Mgmt,
C1s, Adi1, Pgrmc2, Prelid1, Slco1a1, Ebpl, CES5, Sumo3, Rpl18, Sult1e1, Arf5, Cd36, Rack1, Ctss, Ccl6, Rnf10, Pnrc1, Itm2c, Cdc50a, Agt, Adh1c, Ehhadh, Chka, Rpsa, Adora3,
Abi1, Amacr, Nfib, Pdia3, Map2k5, Akr1c14, Abcc6, Lamtor2, Hsd17b6, Kcna2, Lamp2, Ybx1, LOC498277, Tuba1b, LOC302085, Prodh2, Adra2b, Plbd2, Mgst1, Stmn1, C1qb, Coa5, Comt, Psma4, Gck,
Tmem205, Rps8, Mrps5, Ei24, Eci3, Ankrd13c, Fmo3, G3bp2, Cavin3, Fbp1, Adhfe1, Dgat2, Tmem150a, Stac3, Mst1, Hspa8, Cox7b, Serpini2, Pgap6, Tmbim6, Tob2, Lipc, Ephx1, Eif5, Pon2,
Csrp1, Cyp7a1, Cebpa, Acsl3, Scarb1, Icam1, LOC120101643, Acsl4, Cyp51, Csad, Cd74, Trir, Aldh6a1, Slc16a1, Agpat2, Slc6a13, Cxcl12, Dapk1, Os9, Rps5, Gc, Bmal1, Myh9, Ninj1, Cth,
Dhtkd1, Tmed7, Tprg1l, Acads, Apoe, Dusp2, Plau, Fth1, Selenop, Adtrp, Pecr, Gabarap, Psmd11, Vmp1, Tm4sf4, Prdx1, Acsl1, Apcs, Avpr1a, Pkdcc, Atp5mc2, Rab5if, Acox1, Cyp2f4, Pck1,
Acta2, Pts, Lcat, Lrp1

Gene list: Econazole-43 mg/kg in Corn Oil-Rat-Liver-1d
